Organism: Homo sapiens
Source: Harmonizome dataset LINCS L1000 CMAP Signatures of Differentially Expressed Genes for Small Molecules
Set type: small molecule perturbation
Association: gene-small molecule associations by differential expression of gene following small molecule perturbation
Measurement: gene expression by L1000 assay

Increased expression (138):
EFNB2, ACKR3, FXYD6, TOX, OLFML2A, CELF2, CXCL11, ASPN, CHI3L1, CYP4B1, MMP10, CCL8, PER2, DPT, SELENOP, CP, MXRA5, HLA-B, FZD6, TNFAIP3, CDC42, ALDH5A1, TNFAIP6, PRKAR2B, SPARCL1,
PLD3, SEZ6L2, BTG3, ZNF211, IGLL1, TMEM45A, CD163, LAPTM5, RNASE1, BCL6, VEGFA, ZBTB10, SERPINF1, COL11A1, IGL, HLA-A, CRABP2, KCNN2, HLA-G, CD93, GLUL, CXCL8, ALOX5AP, IFNAR1, A2M,
TMEM176B, CPM, IL1A, CYB5A, PCDH7, S100A14, ZNF264, HLA-F, ORM1, VTCN1, C2, MMP9, TPGS2, TMEM158, OLFM4, PPP1R13B, APLP2, SELENBP1, CEACAM6, FXYD3, ETS2, CFI, E2F2, CA1, C3,
PTGER4, KRT19, LAMP3, SPON1, CKB, PDZD2, CEBPD, FEZ1, NSG1, BCHE, HNMT, TICAM1, TAPBP, SYBU, RGCC, IFI27, CEACAM1, H1-2, CD14, CLEC5A, 1060P11.3, TNFSF10, CXCL9, H2BC5, SOD2,
ANOS1, CXCR4, SLC6A8, CYP2J2, RGS2, NFKBIA, GBP1, ICAM1, GSTT1, CCL2, NR4A2, BMP2, AZGP1, NUCB1, PLAGL1, S100A8, BMP4, PCK1, ESRP1, SCG2, KRT23, GCLC, HLA-DQA1, MAOA, CLCA4,
HLA-C, IRX5, GATA3, PDGFRA, PIR, CHERP, TWIST1, CXCL10, LRIG1, CCL20, KCNJ2, SULF1, CDC25A

Decreased expression (141):
- ADGRG2 (adhesion G protein-coupled receptor G2)
- AIMP2 (aminoacyl tRNA synthetase complex interacting multifunctional protein 2)
- AOPEP (aminopeptidase O (putative))
- ASPM (assembly factor for spindle microtubules)
- ASXL2 (ASXL transcriptional regulator 2)
- ATP6V0E1 (ATPase H+ transporting V0 subunit e1)
- AURKA (aurora kinase A)
- AURKB (aurora kinase B)
- BASP1 (brain abundant membrane attached signal protein 1)
- BLNK (B cell linker)
- BRCA1 (BRCA1 DNA repair associated)
- BZW2 (basic leucine zipper and W2 domains 2)
- CBR3 (carbonyl reductase 3)
- CCNA2 (cyclin A2)
- CCNB2 (cyclin B2)
- CCNF (cyclin F)
- CDC20 (cell division cycle 20)
- CDC25B (cell division cycle 25B)
- CDCA3 (cell division cycle associated 3)
- CDCA8 (cell division cycle associated 8)
- CDH2 (cadherin 2)
- CDKN1B (cyclin dependent kinase inhibitor 1B)
- CDKN3 (cyclin dependent kinase inhibitor 3)
- CENPA (centromere protein A)
- CEP68 (centrosomal protein 68)
- CHRDL1 (chordin like 1)
- CIAPIN1 (cytokine induced apoptosis inhibitor 1)
- CKS2 (CDC28 protein kinase regulatory subunit 2)
- CLTA (clathrin light chain A)
- CNOT7 (CCR4-NOT transcription complex subunit 7)
- COTL1 (coactosin like F-actin binding protein 1)
- CSGALNACT1 (chondroitin sulfate N-acetylgalactosaminyltransferase 1)
- CSNK1A1 (casein kinase 1 alpha 1)
- CXCL12 (C-X-C motif chemokine ligand 12)
- DAB2 (DAB adaptor protein 2)
- DAPK1 (death associated protein kinase 1)
- DCK (deoxycytidine kinase)
- DIMT1 (DIM1 rRNA methyltransferase and ribosome maturation factor)
- DKK1 (dickkopf Wnt signaling pathway inhibitor 1)
- DLGAP5 (DLG associated protein 5)
- DSP (desmoplakin)
- EAPP (E2F associated phosphoprotein)
- EIF4B (eukaryotic translation initiation factor 4B)
- ERBB2 (erb-b2 receptor tyrosine kinase 2)
- FAM111A (FAM111 trypsin like peptidase A)
- FHL1 (four and a half LIM domains 1)
- FZD7 (frizzled class receptor 7)
- GATM (glycine amidinotransferase)
- GLDC (glycine decarboxylase)
- GNG12 (G protein subunit gamma 12)
- GOLGA8A (golgin A8 family member A)
- HJURP (Holliday junction recognition protein)
- HMOX1 (heme oxygenase 1)
- HOXC10 (homeobox C10)
- HOXC6 (homeobox C6)
- HSPA8 (heat shock protein family A (Hsp70) member 8)
- IGF1R (insulin like growth factor 1 receptor)
- IGFBP4 (insulin like growth factor binding protein 4)
- ITGA6 (integrin subunit alpha 6)
- JADE1 (jade family PHD finger 1)
- JADE2 (jade family PHD finger 2)
- KCNJ16 (potassium inwardly rectifying channel subfamily J member 16)
- KIF14 (kinesin family member 14)
- KIF2C (kinesin family member 2C)
- KRT14 (keratin 14)
- KRT18 (keratin 18)
- LAMP5 (lysosome associated membrane protein 5)
- MAT2A (methionine adenosyltransferase 2A)
- MEGF9 (multiple EGF like domains 9)
- MET (MET proto-oncogene, receptor tyrosine kinase)
- MKI67 (marker of proliferation Ki-67)
- MT1H (metallothionein 1H)
- MT1HL1 (metallothionein 1H like 1)
- MT1X (metallothionein 1X)
- MT2A (metallothionein 2A)
- MTUS1 (microtubule associated scaffold protein 1)
- MYO1E (myosin IE)
- NAV2 (neuron navigator 2)
- NDE1 (nudE neurodevelopment protein 1)
- NEDD4 (NEDD4 E3 ubiquitin protein ligase)
- NOSIP (nitric oxide synthase interacting protein)
- NOTCH2 (notch receptor 2)
- NR2F2 (nuclear receptor subfamily 2 group F member 2)
- NTRK2 (neurotrophic receptor tyrosine kinase 2)
- NUP37 (nucleoporin 37)
- OSBPL3 (oxysterol binding protein like 3)
- OSBPL8 (oxysterol binding protein like 8)
- OXTR (oxytocin receptor)
- PAX8 (paired box 8)
- PCM1 (pericentriolar material 1)
- PDGFA (platelet derived growth factor subunit A)
- PDZK1IP1 (PDZK1 interacting protein 1)
- PFKP (phosphofructokinase, platelet)
- PIK3CD (phosphatidylinositol-4,5-bisphosphate 3-kinase catalytic subunit delta)
- PKP4 (plakophilin 4)
- PLIN2 (perilipin 2)
- PLK1 (polo like kinase 1)
- PLS3 (plastin 3)
- PPIF (peptidylprolyl isomerase F)
- PROM1 (prominin 1)
- PRSS3 (serine protease 3)
- PSAT1 (phosphoserine aminotransferase 1)
- PSRC1 (proline and serine rich coiled-coil 1)
- RAB31 (RAB31, member RAS oncogene family)
- RAD9A (RAD9 checkpoint clamp component A)
- RASA1 (RAS p21 protein activator 1)
- RFX5 (regulatory factor X5)
- RHOB (ras homolog family member B)
- RHOF (ras homolog family member F, filopodia associated)
- RPL27A (ribosomal protein L27a)
- RPL37A (ribosomal protein L37a)
- RPL38 (ribosomal protein L38)
- RPS11 (ribosomal protein S11)
- S100A11 (S100 calcium binding protein A11)
- S100A7 (S100 calcium binding protein A7)
- SACM1L (SAC1 like phosphatidylinositide phosphatase)
- SEPTIN6 (septin 6)
- SETX (senataxin)
- SFRP1 (secreted frizzled related protein 1)
- SH3BP4 (SH3 domain binding protein 4)
- SLC27A2 (solute carrier family 27 member 2)
- SYNJ2 (synaptojanin 2)
- TACC3 (transforming acidic coiled-coil containing protein 3)
- TCF4 (transcription factor 4)
- TCN1 (transcobalamin 1)
- TEX10 (testis expressed 10)
- TFPI (tissue factor pathway inhibitor)
- TGIF1 (TGFB induced factor homeobox 1)
- TMEM97 (transmembrane protein 97)
- TNC (tenascin C)
- TRAM2 (translocation associated membrane protein 2)
- TUBA4A (tubulin alpha 4a)
- TUBB6 (tubulin beta 6 class V)
- UCHL1 (ubiquitin C-terminal hydrolase L1)
- UCP2 (uncoupling protein 2)
- UGT2B28 (UDP glucuronosyltransferase family 2 member B28)
- WASHC4 (WASH complex subunit 4)
- ZMIZ1 (zinc finger MIZ-type containing 1)
- ZNF185 (zinc finger protein 185 with LIM domain)
- ZNF638 (zinc finger protein 638)
- ZWILCH (zwilch kinetochore protein)

Gene set: BRD-K04546108_JAK3 Inhibitor VI_HA1E_6.0_h_10.0_um
